Organism: Homo sapiens
Source: Enrichr library LINCS L1000 Chem Pert Consensus Sigs
Set type: genes differentially expressed after treatment with a drug or compound
Resource: https://maayanlab.cloud/sigcom-lincs/#/Download

Up-regulated or higher (244):
ABCC3, ACTG2, ADAM23, ADGRL3, ADH5, AGPAT5, ALCAM, ANXA10, APMAP, AREG, ARHGAP25, ARPC2, ARPC3, ASAP2, ASPHD1, ATG16L1, ATP2A2, ATP2A3, ATP5ME, ATP6V1D, ATP8B1, ATXN10, ATXN7, BCAT1, BCHE,
BCL11A, BTK, CA12, CA2, CA9, CACYBP, CAMP, CAV1, CBLB, CBX3, CD27, CDC25B, CDK4, CDKN3, CEBPZ, CEMIP, CHD1L, CHI3L1, CHRNA3, CITED1, CKS2, CLK4, CNN1, COCH, COL17A1,
COX17, COX7B, COXFA4L2, CRABP1, CRELD2, CRMP1, CST7, CTSG, CXCL8, CXCL9, CYTL1, DBF4, DCHS1, DCX, DENND1B, DES, DLK1, DYNLL1, EIF4E, EML4, ENO2, FAM162A, FBXO5, FCGBP, FCGR3B,
FERMT1, FLNC, FOXD1, FRS2, FST, FUBP1, FUT8, GAD1, GAL, GBE1, GEM, GLA, GPM6B, GPX2, HLA-DOB, HNRNPA3, HOMER1, HPRT1, HTRA1, IER3IP1, IKZF1, IRS1, ISOC1, ITGB1BP1, JMJD6,
KIAA0930, KIF23, KRR1, LAMP5, LAPTM5, LGALS3BP, LIG1, LPCAT1, LRIG1, LRRN3, LTBP1, LYPD1, LYZ, MAD2L1, MDM2, MEIS2, METTL1, MMP9, MXRA7, MYO1B, NANOG, NCAPG, NCF4, NDUFAB1, NDUFB1,
NDUFB2, NDUFB6, NEFM, NELL2, NGRN, NHP2, NKG7, NOP16, NPY, NRIP3, NSG1, NVL, OPHN1, ORC6, OSGEP, P4HA1, PAM16, PARP2, PBK, PDLIM3, PGK1, PGLYRP1, PIP, PLEK, PLEKHO1,
PLP1, PMCH, PMEL, PNMA2, PNN, PNP, POLE2, PPA2, PPP2R3C, PRG2, PRPS1, PSMB9, PSMD10, PSMD6, PTGER3, PTPRE, PTPRZ1, PTS, PTTG1, PYCARD, RAD51AP1, RBX1, RDH14, REEP1, RETN,
RGS17, RNF128, RNF4, RPA3, RPL36, RPS27L, RRM2, RSBN1, S100A8, S100B, SAMD4A, SCG2, SCG5, SCML2, SCO2, SCUBE2, SDC1, SDF2L1, SELENOW, SH3BGRL, SHCBP1, SLBP, SLC25A14, SLC39A14, SLC75A1,
SNRNP25, SNRPG, SNX7, SPINK5, SPRY1, SPRY2, SRGN, SST, SUCO, SV2C, TCL1A, TCN1, TENT5A, TESC, TFF1, TGFBR2, THAP11, TIGAR, TIMM22, TIMM9, TIMP3, TM2D3, TMEM158, TMEM87A, TNC,
TNIK, TRAPPC2L, TREM2, TSPAN13, TSPAN3, TSPO, TWF1, TYROBP, UBFD1, UGCG, UQCR11, VKORC1, WDR3, WT1, YEATS4, YKT6, ZMYND8, ZNF593, ZNF721

Down-regulated or lower (246):
ABCA8, ABHD11, ABLIM1, ACSL1, ADA, ADA2, ADAMTS5, AHCYL1, AHNAK, AKR1B1, AKR1C3, ALB, ALDH1A1, ALDH1A2, ALDH1A3, ALDOB, AMOTL2, ANO1, ANXA1, ANXA11, AOX1, APLP2, ARHGAP29, ASPN, ATF3,
ATP9A, BBOX1, BHMT2, BPGM, C5, C5AR1, CACNA1D, CALR, CAPN1, CAPN2, CCPG1, CCR1, CD14, CD302, CD55, CDC20, CES1, CFB, CFD, CFI, CHMP4A, CHN2, CLDN10, CLDN3, CLDN7,
CLU, COBL, COL4A3, COL5A2, COL9A3, CP, CPB1, CPM, CPPED1, CRYBG1, CSGALNACT1, CYC1, CYP26B1, DAB2, DACH1, DDAH2, DDIT4, DEFB1, DEPP1, DIXDC1, DNASE2, DPYD, DRC9, DSC2, DSP,
ECHDC3, EDNRA, EFHD1, EFNA1, EGFL6, EIF1AY, ELF3, EMX2, ENPP4, EPB41L3, EPHX1, ERBB4, EXPH5, EZR, F13A1, FARP1, FMO1, FMO2, FMO3, FOLR1, G6PD, GABARAPL1, GABRE, GABRP, GANAB,
GATM, GC, GIMAP6, GLDC, GNAS, GPC3, GRINA, GSTA1, HERPUD1, HEY2, HMOX1, HNMT, HUWE1, ICAM1, ID1, IFITM3, IGFBP5, IGFBP6, IL17RB, IL1R1, IL32, IL33R, IMPA2, IRF6, JUND,
KAZN, KCNJ16, KDM5D, KLF4, KRT18, KRT19, KRT7, LDLRAD4, LGALS1, LIMCH1, MAFB, MAGEA1, MAGEA12, MAGEA3, MAGEA4, MAGEA6, MAGEB2, MAN1C1, MAOB, MAP7, MCOLN1, MET, MGP, MPP1, MS4A4A,
MS4A6A, MYO5C, NDN, NEBL, NFASC, NHERF1, NKX3-1, NR2F1, OLFM4, OLFML1, OSR2, P2RX4, PALLD, PDE1A, PDE4A, PDGFD, PDGFRA, PDZK1IP1, PELI2, PERP, PGD, PHYH, PIEZO1, PIM1, PLA2G7,
PLAAT3, PLAC8, PLCL1, PLPP3, PMP22, POR, PPFIBP2, PPL, PROM1, PSAP, RARRES1, RBKS, RBP4, RCBTB2, RFC2, RIN2, RRAD, RRBP1, S100A10, SCNN1A, SCPEP1, SDC4, SELENOP, SELL, SERPINA3,
SERPINA5, SERPINB2, SERPINB9, SGK1, SH3BP4, SLC22A4, SLC2A10, SLC39A4, SLC47A1, SOWAHC, SOX9, SPTLC2, SRPK2, SULT1A1, TACSTD2, TBX3, TCF7L2, TF, TFPI, TGM2, TJP2, TLR4, TM4SF1, TMEM135, TMPRSS2,
TMPRSS3, TMT1A, TNFAIP2, TNFRSF1A, TNFRSF21, TNFSF10, TPD52, TPD52L1, TPPP3, TRPS1, TSPAN1, VCAN, VIM, VNN1, VTCN1, WBP2, YTHDF1, ZKSCAN1, ZNF185, ZNF91, ZSCAN18

Gene set: SA-424936
